# PIERCE1

Organism: Homo sapiens
Source: Harmonizome dataset CM4AI KOLF21J CRISPRi Gene Perturbation Atlas
Set type: gene perturbation
Association: gene-gene perturbation associations by differential expression of gene A following perturbation of gene B
Measurement: gene expression by RNA-seq

piercer of microtubule wall 1 (NCBI Entrez Gene Database, 138162)

Increased expression (229):
PLVAP TMEM151A SOX14 OSGIN1 RIMBP2 SLC25A45 OSR2 OR2AG1 CSTL1 LRG1 ASB10 HGD PCDHB1 UGT1A8 SIX3 FGF21 SLC6A1 CARD18 FGD2 SCN2A IGFL3 CD19 OR52A5 PPBP NFAM1
RSPO3 TLX3 SMIM5 KCNE2 DLL4 LRRC66 RFX6 KRT72 ATOH7 TAS2R19 MPZ CPLX4 SLC28A3 MOGAT3 FSCN2 OPRL1 GABRA4 SFXN3 TNFSF13 TRIM74 TRIM77 AVPR2 SFTPB F7 PTGER1
TMC2 LOC114841035 TMEM275 H1-6 PHF24 UNC93A AVPR1A ACER1 RHCG DNAAF1 OTOR SRGN JAML VXN ERFE TBC1D3I FAM240C PNMA6E STRIT1 NOTCH2NLB CIMIP3 LOC122526780 LOC124902436 GARIN6 MPIG6B
SLC2A5 TMPRSS4 TMPRSS3 NXPE1 IRF8 MAP1LC3C IFIT2 KLHL33 RAB44 ACTL8 CD300LG ATP13A5 OR2A1 DSG1 OR8D4 SCN10A ACSL5 ZNF729 ASB9 ARMCX5-GPRASP2 F5 UGT2A1 FMR1NB ALG10B EXOC3L4
TMEM179 COL19A1 HUS1B SPTBN5 EGR2 TEX11 NPIPB15 HGFAC RELN KCNC2 MAGEB17 RGS11 CD177 ACSM1 ANKRD33 BSPH1 SLITRK6 POTEF RNF224 ITGB2 MYF6 AKR1B15 CATIP UGT2B17 KLHL41
LRRIQ3 SCML4 DGCR6 POU2AF1 NANOGNB PTGIR HHATL C11orf96 TTC9B CLDN34 LRTM2 SERPINA6 SEC14L3 LRRK2 RAD21L1 FGF16 ARL13A QRFP SLC25A41 IL17C SEZ6L ABI1 IRX5 ADAM18 SPDEF
PLA2G5 PRSS22 BTBD19 SMPD3 GOLGA8H UPP2 GOLGA8R SLC22A6 RNF39 LANCL3 NCR3 GLT6D1 APOL4 AMH TPPP3 ZBED6 SYNGR4 GPR61 GPNMB TGM6 SHISA3 KCNK15 INCA1 GALNT9 TAS2R46
PPP1R3A TGM7 ALX3 PHAX PLN CLCC1 ZBED3 BST2 TXNDC16 ZNF28 CMSS1 PEAK3 FOXN4 CRYBG3 SHPRH LRRN4 TFE3 STMN1 IGDCC3 CA12 DCLRE1C SPATA6L SLC16A3 MAMSTR MTX1
KLHDC2 MORN1 LNX2 RPA2 ZC3H14 GLOD4 RPF1 RAD51AP1 KCNE3 SGIP1 URGCP HSPD1 FBXO5 POLDIP2 ARID3A ABTB2 OTUB1 TRAF7 SLC35A1 C12orf75 CHRNA10 CCDC62 RRH ZHX2 ANPEP
SLC16A6 TENT5C MBTD1 MUL1

Decreased expression (119):
GLYATL1B, GYPB, FLI1, SGPP2, SULT6B1, CHRNB2, SLC10A4, HIGD1B, SOX30, PPP1R3D, OR2H2, CD8B, MST1, PSORS1C2, ASB14, LILRB3, MINAR2, RIPK4, IGSF23, CMKLR1, PCDHGC4, PLD4, RGS22, CELA2A, TMSB15C,
LEF1, GAPDHS, ACOT1, SLC26A4, SMIM22, LCN2, CLEC4C, RAPGEF3, PCDHGA7, CLUL1, SPATA9, INSL3, FNDC1, LMNTD1, TSLP, HLA-DQB1, BCL6B, ELK1, DCTN1, PPP2R1B, H2AC13, ZFP90, ACTR10, APEX1, CAV2,
YIPF4, CRLF2, DUS1L, BAZ1A, A2M, PTAFR, TSPAN12, NGFR, PRPF31, GOLGA8A, LARGE2, MAPKAPK3, ZNF761, ADRM1, ZNF141, SEMA7A, TMEM38A, TRMT2B, NUP188, TRIM2, RPL10A, NNAT, CES3, GHRL, ADGRG3,
SMTNL2, SBK2, NPM2, ZSCAN23, SLC50A1, SRRM4, CFAP70, CORO2A, RIPK1, OSBPL5, DESI2, MORC4, CAPN6, VAMP4, TC2N, DDX11, RPUSD4, UCHL5, NDUFAF6, H2AC11, GRAMD2A, PSMB9, MTM1, IAPP, MAFB,
CNTD1, KCNJ13, STPG2, TDRD3, COL23A1, GAB3, CBX4, SLC22A17, TENT4B, ZNF749, EARS2, ELL3, ZNF493, ATP2A2, ZNF580, CDK5RAP2, B4GALT4, SNX5, TMEM68
